Organism: Homo sapiens
Source: BioGRID ORCS
Library: Avana (CRISPRn, knockout, Cas9)
Format: Pool, negative selection
Genes scored: 17670
Analysis: CERES
Hit criterion: Score.2 (FDR) < 0.05
Study: Meyers RM (2017), PMID 29083409

Hits (1798):
SMU1, PSMB3, PSMA6, PSMA1, RAN, PSMA3, SNRPD1, SF3A1, EEF2, GINS2, BUB1B, SNRNP200, PSMD14, YARS1, POLR3A, VPS25, TBC1D3C, CCT3, PSMD7, KPNB1, ATP6V1B2, DBR1, POLR2L, SNRPF, PSMA2,
ANKLE2, EIF2S1, PHF5A, YRDC, POLR2E, SS18L2, BUB3, ETF1, INTS11, RNGTT, RUVBL1, PDRG1, PSMA4, POLR2I, CNOT3, CDC45, PAFAH1B1, PRPF31, CDC7, SARS1, VCP, SNRPA1, NARS1, RPL23, POLD3,
MAK16, POLR2A, WDR82, ATP6V1F, TXNL4A, LSM2, POLR2B, RPL4, POLR3H, CDK1, DYNLRB1, PSMA5, SNU13, NUDT21, NEDD8, POLR2J, DONSON, ESPL1, ATP6V0C, DNAJC17, KIF11, RPL37, PSMB4, AARS1, CDC123,
HNRNPK, MMS22L, NEDD1, ARIH1, PFDN2, PRPF8, POLR1A, PSMB5, TARS1, POLR1C, SOD1, XPO1, TRNT1, SNRPB, ANAPC11, CHMP6, U2AF1, PPWD1, RPL12, PSMB6, SBDS, CHMP2A, CLTC, SF3B3, RUVBL2,
DTL, DPAGT1, POLR3B, CHAF1B, ATP6V1A, XRCC6, SEC13, MED11, DHDDS, METTL16, PSMA7, RRM2, SFPQ, RSL24D1, RRM1, MTBP, AIRIM, ATP1A1, XAB2, CIAO3, PELP1, DUT, SF3B4, ECD, PUF60,
SPC24, POLE, GUK1, KARS1, RPA1, TBC1D3H, PCNA, UBTF, BUD31, RPL18, PLK1, DTYMK, SNAPC5, PRPF19, PRPF38A, LRR1, SDE2, MCM5, TRAPPC3, MASTL, ORC6, SNRPD2, LTO1, SF3A2, FARSB,
CDCA8, RCC1, SNRPE, INTS9, RPL11, LYRM4, SRP14, GPN2, WDR43, SF1, WEE1, SRSF2, MTREX, GGPS1, THAP1, RFC2, CDK7, MED30, RBM8A, NIP7, COPG1, CCNA2, SF3B5, SNRPG, COPB2,
CDC23, BCL2L1, U2AF2, RABGGTB, UBL5, MAD2L2, COPB1, CHEK1, TUBB, RPL14, NSF, UTP15, SNW1, ATP6V0B, PRELID1, FBXO5, RPL19, YKT6, RBM14, MCM7, SRSF3, PRC1, COPA, CWC22, OSGEP,
ELL, RPL27, INTS3, EIF3CL, NXT1, MIS18A, SBNO1, KIF18A, SAP30BP, CENPN, SUPT6H, NOC3L, GEMIN5, ATP6V1G1, CLNS1A, MED8, EIF3A, EIF4A3, NUP85, DDB1, RBM22, EIF2B3, RPL3, RPL9, DYNC1I2,
RACK1, TOP2A, LSM8, RPS20, ABCE1, NCBP2, YJU2, PCBP2, POLR2D, DDX55, GTF2B, BRF2, TUBGCP2, WDR18, FBL, FAU, DDX56, CDC5L, POLR2C, HNRNPH1, NUP43, NPLOC4, PRMT1, GINS1, SPC25,
RPL10A, HSPA9, SF3B1, PSMG4, CDT1, DDX49, COPS3, LSM7, TSR1, ANAPC4, SEC61A1, CENPW, PPP2R1A, TBCB, SNAPC1, SSU72, TRMT112, SMC2, RPAP1, TINF2, MCM2, ACTL6A, SPOUT1, CARS1, USP5,
CFLAR, ZMAT2, DNM2, H3C15, ALG2, NUP133, RPS6, GPN1, TANGO6, ISY1, DYNC1H1, POLR3K, CIAO1, DHX37, RPLP2, MCM4, RABGGTA, CPSF4, VPS18, CRCP, NUTF2, SNRPC, EFTUD2, NIFK, TUT1,
ALDOA, UBE2M, DDX54, SAE1, UTP4, TICRR, ALG11, COPS6, SNRNP25, DHX8, FOXD4, ZNF830, NDC80, MFAP1, GPN3, ARL2, RPL7A, COPS5, RPL17, RNPC3, PRPF6, RPL32, PIK3C3, CTCF, ERH,
HMGCS1, HARS1, TRAPPC8, CCT4, RNMT, NUP93, SLC39A7, IK, PRIM1, DDX42, VPS41, CDC27, RPS11, URB1, SUPT5H, RACGAP1, HDAC3, AHCTF1, UROD, SF3A3, TRAPPC1, AURKB, PMPCB, UBE2N, GTF2A2,
PSMD6, TFRC, TRAPPC4, PSMD3, ISCU, PRPF38B, NACA, BUD23, TEN1, IARS1, CCT2, RPS16, NCAPG, CLP1, SRP54, PSMD1, CFAP298, GTPBP4, HSPE1, POLR3F, RPL18A, CHERP, MCM6, RAE1, HAUS5,
NFS1, PPP1R10, RPLP0, UBR4, CDC16, BIRC5, FEN1, TTC27, MYC, MARS1, RPS15A, RPS29, NAPG, RPA2, CIAO2B, WDR77, ZPR1, RPAIN, DBF4, CAPZB, CDK9, PSMB2, UBA2, SLU7, TOMM22,
TSG101, TXN, CPSF2, GSPT1, HNRNPU, POLR2G, COPE, TIMELESS, GINS3, POLE2, ABCF1, PAK1IP1, FAM25G, PMF1, ST20-MTHFS, PRMT5, KRABD5, UFD1, DDX41, QARS1, ATP2A2, CTDP1, GINS4, CHMP3, RPL24,
COPZ1, PTPN23, VARS1, RPL38, WBP11, CHD4, RPS13, SYMPK, TIMM10, NUF2, WDR7, CPSF1, DDX23, NOL10, NOP58, RSL1D1, TNPO3, INTS4, ANAPC2, ATP6V1E1, ARMC7, ACTR2, CENPK, CHMP5, BORA,
EEF1A1, TOP3A, WDR75, EIF1AD, RPL8, BRIX1, ECT2, CSE1L, METTL14, TONSL, NMD3, RPAP2, RPL31, PPP1R8, PDCD11, RANGAP1, MAT2A, MDN1, PABPN1, NCOA4, HEATR1, RAD51, EIF3I, SYF2, CCNB1,
HIRA, TRRAP, XRN2, NAE1, URI1, EFL1, CKAP5, AFG2B, GAPDH, EIF5, TAF1C, TUBG1, PPA1, WDR74, ZNHIT2, RPS9, RPL7, RAD51D, PSMD11, NVL, PWP2, UBE2L3, NAPA, EIF3B, SACM1L,
PPP6C, NDOR1, VMA22, CHAF1A, COPS4, TMED7, PFN1, WDR55, USP8, DHX15, POLR1B, RBM39, TRAIP, SLC7A6OS, SPRTN, SRSF7, CDC37, UPF1, RPS19, NOL9, CPSF3, PPP2CA, RFT1, NUP160, YARS2,
PLRG1, SNF8, VMP1, RPP21, OIP5, BYSL, HAUS1, RRP12, AQR, SNRNP35, EIF4G2, RPN1, THOC7, CDCA5, SRSF1, NUS1, WDR12, MED22, PPP1R12A, EXOSC6, USPL1, VMA12, POLD1, PAM16, DAD1,
IMP4, SON, SRBD1, CUL1, SART3, EIF3G, CNIH4, DDX47, HNRNPC, ZNF559, ACTR8, PDAP1, ZMAT5, TAF6, EPRS1, POP5, PSMC3, SENP6, SF3B2, VPS28, DDX10, RPL23A, PMPCA, TBCC, PCF11,
PSMC5, NELFB, ACTR1A, ARCN1, CIAPIN1, HYPK, RPL35, DHX33, CDIPT, MYH9, POLR2K, RBBP6, POLA2, TSPYL5, TERF2, RPS14, ACO2, SNAP23, SMG1, EIF4A1, IMP3, UTP20, POLR2F, LUC7L3, MVK,
RFC5, EIF3E, NCBP1, RBMXL1, VPS33A, AP2S1, PSMC1, RFC3, RPS28, IPO11, GPS1, HYOU1, EIF3D, CRNKL1, RBM25, KIF23, PES1, RPL5, SMC3, MMS19, AHCY, RPA3, MED17, GTF2E1, PPAN,
CEP131, UQCRH, NDE1, EXOSC5, WDR5, WARS1, TUBGCP5, NOP16, KRAS, LSM3, SCAP, HSPA5, RBBP5, ANKRD20A2P, RPS17, GRPEL1, GNL2, BANF1, RAD21, RPL13, MAD2L1, DCTN5, PCID2, GEMIN6, RPS24,
NOP56, RPLP1, XRCC3, PPP4C, MED4, LSM6, PI4KA, NCKAP1, EIF2B2, TFIP11, KIN, CTNNB1, GBF1, PHB1, ZNF574, AURKA, PFDN6, LETM1, PCBP1, TRIAP1, PRELID3B, SAP18, TPI1, UTP3, ESS2,
PKM, HINFP, CDC42, TARDBP, EXOSC2, DNAAF10, ANAPC1, PSMB7, TRAPPC11, NOP10, WDHD1, NUP88, FMC1-LUC7L2, MED7, PSMD13, CSTF1, DCTN6, IFITM3, NOP14, NLE1, UPF2, PRKRA, SUPT16H, YJU2B, NUP214,
DARS1, LONP1, SNAPC2, DDOST, CCT5, NAA15, WNK1, FCF1, EXOSC8, PHAX, PSMG2, WDR70, WDR3, TLN1, SSRP1, EIF3H, GMPPB, SF3B6, RPS12, TMA16, EWSR1, GARS1, MED9, USP36, FNTB,
SCFD1, STN1, POLR3E, MTOR, SNUPN, RRN3, JAZF1, PPIL4, ZNF492, CENPT, NSA2, PPP1R11, MCM3, SMG6, MCM3AP, TPR, PSMG1, NRF1, DHX16, EIF2B4, NAA50, PSMD2, PTPA, SRP72, TBCD,
RMP64, H2BC11, STAMBP, TICAM2, RPS25, TUBGCP4, MIS18BP1, PSMC6, CDC73, TMED2, RPL36, SRRM1, ALG14, HSPD1, POLR1F, RPS8, RBM48, DDX24, CCAR1, BMS1, CMTR1, AGAP6, RPP40, SMNDC1, PAF1,
POTEG, CDC6, RPS3, VPS13D, SNRNP70, CDK2, AP2M1, RRS1, POLD2, CCNH, INTS14, RPS18, IARS2, POLR3C, ATF4, RBM28, KRI1, MRPL33, IFITM2, ILF3, POLQ, TERF1, SASS6, GEMIN4, RPS27A,
MIS12, TTI1, RPS3A, SNRNP27, TOMM40, SNAPC3, XRN1, PPIE, RPS2, THOC1, MED6, COASY, RPL37A, STX5, RPL34, MRPL21, NUP205, PLK4, PRPF4, GRWD1, SRSF10, MRTO4, TTI2, HNRNPM, PRRC2A,
ALG1, MED18, SRSF11, RGPD6, PSMG3, SUGP1, NCAPH, TARS2, TAF7, DMAP1, SNRPD3, DDX11, CDC20, ILF2, CFAP20, NRBP1, RPL15, DCLRE1B, BRD4, SUPV3L1, RAD9A, NOTCH2NLA, KAT8, PPP1R2, MPHOSPH10,
ZNF207, POLR1E, EXOSC9, PPIL2, SKP1, UBA3, GALP, RAD51C, RPL26, SMC4, NOP2, ZBTB11, MYBBP1A, KANSL3, OR4F4, RRP15, DDX18, ELP6, CHORDC1, SMG5, LCE1C, MCMBP, INCENP, NUP107, RPF2,
RPL6, POLR1H, LSG1, INTS7, PSMB1, PDCD6, SEH1L, COPS8, EXOSC4, SEC61G, GTF3A, RAD17, NCAPD3, MRGBP, CSNK2B, PRPF3, CCT6A, TTK, ETFB, SNRNP40, KRR1, GNL3, AFG2A, PNKP, NUBP1,
SGO1, AQP7, GOLGA6L1, CSTF3, CENATAC, EIF4E, AFG3L2, PHB2, RPL27A, DDX20, SRP68, USP37, SHQ1, TIMM22, FAM86B1, HAMP, PREB, ARGLU1, RPS15, DENR, AKIRIN2, CEBPZ, RBBP4, STX18, OR1E2,
LENG8, UBA5, TIPIN, RBM17, BANP, ZC3H8, FAF2, SEPHS2, ITGAV, NOL6, RAC1, OSTC, GTF2H4, LARS1, KNL1, CDC40, GOLGA8K, CHCHD4, CACTIN, TOMM20, GMNN, TCP1, INTS1, NUDT4, DSN1,
ELP5, TPX2, RPAP3, GMPS, SURF6, PPARGC1B, SOD2, SNAPC4, CEP43, THOC3, RPP14, CCNK, VPS37A, SPCS3, PSMD4, OR1J1, GCN1, RPL28, THOC5, MEPCE, U2SURP, UBE2I, RBM19, RTCB, EP400,
ATP5MF, PKMYT1, GTF2H1, XRCC5, IPO13, SNIP1, KRTAP4-2, DR1, SRP19, BRK1, RBBP8, NXF1, NCAPD2, CDC25B, SPDL1, GJA3, ALG1L1P, PPY, UFM1, NUP62, VPS35, HMGN2, TEX10, EIF4B, CCT8,
MED20, ZNF816-ZNF321P, FARSA, SPCS2, NCAPG2, BCAR1, BOP1, NOP9, ERCC2, RBX1, NAA35, PSMD12, EIF2B1, ORC1, INTS5, SOX9, PGAM1, EXOC7, RNF4, ELOB, PSMC2, NUP153, MYBL2, RPTOR, OR5K2,
RPP30, TOPBP1, RPF1, MBTPS1, HLA-C, ZFP90, CWC27, CENPE, TMEM258, HAUS3, GNB1L, RPL7L1, RCL1, CCDC86, KCMF1, XRCC2, UTP18, LRRC37A3, RANBP2, UBA52, SDHC, RIOK1, TBCA, POT1, EEF2KMT,
EEF1B2, ARPC4, HJURP, URM1, HAUS6, MYO1H, RPL17-C18orf32, BTBD9, NUP155, TAF5, CEP192, GRB2, EIF3F, SART1, CRKL, NMT1, NUBP2, FDXR, SEC16A, CMPK1, TTC4, HGS, TIMM44, FTSJ3, POLR2H,
AAMP, TUBGCP3, NAA20, CENPA, RIOK2, MED26, WTAP, OR1D2, UBR5, ANAPC5, RPN2, ZNG1B, TOE1, UBAP1, C19orf53, GGTLC2, XPO5, PAXBP1, ZBTB35, ELAC2, ICE1, BRF1, RBAK-RBAKDN, CINP, KATNB1,
SPATA31A6, H2BC4, PGS1, USF2, PSD4, MNAT1, ISG20L2, TUBB8, MRPL12, POLR3D, STRAP, TCOF1, AMD1, ANAPC15, GOLGA6A, H2BC13, CHMP7, PYM1, MRPS21, DPH3, PPP1R7, TTC1, SDC1, NOP53, NUDCD3,
MRPS23, TSEN54, METTL3, IPO7, FOXM1, GTF2E2, POU5F1B, RPS23, DDX59, DHPS, AGAP5, THG1L, EXOSC3, TBL1XR1, NELFA, GTF3C1, VHL, REV3L, ZNF407, MARS2, FNTA, PPIL1, TMED10, GOSR2, HAPSTR1,
NOLC1, HAUS4, STARD7, OR2T3, TOP1, KAT5, CENPC, ZNF763, DSCR4, MAU2, ATL2, CTC1, CCDC174, CAMLG, URB2, TBL3, PDCD2, MRPL49, ACTR6, NBEAL1, PWP1, SLC25A28, EMC7, TIMM23, ADSL,
MOCS3, ZNF468, ZNF284, LINC03124, ATP6V1C1, NRDE2, SNRNP48, SFSWAP, GTF3C6, LLPH, EPN3, PSME1, YPEL5, GET3, MRPL4, ELP1, DCTN2, TLK2, LSM4, CENPH, RFC4, UBC, NUP98, EXOSC10, ELP3,
PPIA, TGS1, COG4, CHCHD1, ACTR10, MOG, PDE4DIP, PGD, TAF1B, RPRD1B, KLHL11, NAA25, PLA2G10, INS, CNOT9, BDP1, NUCB1, MED1, TRPM7, CUL3, H3C13, KLC2, TRAF2, NPAT, RRP7A,
DDX51, SYS1, ATXN7L3, ZNF317, ZNF676, ZNF254, KMT2D, TBC1D3B, PSMD8, CWF19L2, PARD6B, RMI1, NCOA5, NSMCE3, SUMO2, NAT10, PMVK, EEF1G, EBNA1BP2, CCDC137, WBP1L, HSPE1-MOB4, GPI, TUBB4B, MAP3K7,
729574, RPSA, CRIPTO, OTOP1, NFYC, UFL1, LIN54, MTPAP, ENO1, CCNC, RPL36AL, VEZT, RTF1, NHLRC2, PRPF40A, ICE2, DNAJC9, TUBA1C, LSM5, EMC3, EXOC5, KRTAP5-7, FGF10, PPP4R2, SDHD,
EIF5A, ZNF253, PTAR1, GDI2, COG3, ITGB5, YEATS2, PMM2, TP53RK, DNM1L, PPP6R3, RAB10, TRAPPC5, DOLK, GTF2H3, MED21, EIF5B, ROMO1, CHMP4B, UBE2D3, ACD, ESF1, C9orf78, MEN1, SRSF6,
CUL2, JMJD6, EIF2B5, TELO2, NUCLEOLIN, NOB1, HSCB, ARRB1, FERMT1, NPIPA1, COG1, CLASRP, INO80B, MRPL10, SET, EIF6, PPP2R3C, TAMM41, NOC2L, SQLE, ANAPC13, EXOC3, SPDYE1, LTV1, POGZ,
ALYREF, SPDYE2, NOC4L, TIPRL, SKA3, TMSB10, FARS2, SDAD1, TPT1, TTF2, GOLGA8R, CCDC59, EXOC4, FDPS, MST1, CCND1, SIGLEC14, CYCS, SMARCB1, EIF3M, FXN, CDK11A, CYFIP1, TNNT1, CDCA3,
KLF7, ADAT2, CPSF6, LIN9, DDX19A, TAF8, IYD, PYROXD1, SLC16A5, POP1, EFR3A, FIP1L1, LAMTOR2, YTHDC1, BTN1A1, MTRNR2L8, HOXD13, PSTK, SDHAF2, VAC14, PNPT1, DNAJC11, GLMN, DDX39B, MYADM,
STAT5A, DDN, NBPF3, ACTR1B, LSM10, ILK, PEX6, KMT5A, WDR73, YY1, SOX10, ZFP69B, ZNF236, MRPL27, MRPS5, UTP11, GPATCH1, DNAJC21, RPE, GEMIN7, NHP2, ZNF133, RCC1L, ZNF442, VPS39,
MRPL43, PABPC1, STRN, TRPV3, FADD, MED10, SMN2, OR6F1, RTF2, HSP90B1, NSMCE1, CHD1, DCTN4, STON1-GTF2A1L, LSM11, MED28, SDHB, GTF2F2, FOSL1, MRPS7, MRPL16, RTTN, TUBGCP6, ACTB, GLRX3,
NOL11, GTF3C5, LSP1, DRAP1, MRPL38, GTF3C2, PFDN1, MAPRE1, TEDC1, TMEM184A, SEC63, NOM1, TUSC3, NFYB, ZFC3H1, COX7C, CNOT2, CNN2, NOS1AP, KNTC1, IFT70A, KDM8, TAF1D, USP39, RNF14,
NDUFAB1, TPP2, INTS13, MRPS35, VPS51, ADAR, OR7A17, WDR46, HNRNPL, DDX19B, LAMTOR4, H2AC13, PPP1CB, SMG7, RFWD3, CHMP1A, FASN, NDUFS5, RSRC2, GOLGA8N, RARS1, STIL, C1QBP, H2AC20, PTK2,
TRIP13, CYB5R4, ABCB10, BUB1, BCLAF1, KTI12, VPS16, SRP9, MRPL39, RABIF, RBM42, RCOR1, CENPS, DCTN3, OR7D4, RHOQ, ATP6V0D1, SLC35B1, ANKRD36, RPS5, CFDP1, H2BC14, EMC1, BBLN, CACNB3,
NUMA1, MRPL53, DPH1, UGP2, CYP2A13, INTS6, SETD2, DDX21, GSTT2B, H2BC3, OR4C6, PTCD3, SIN3A, GFER, ERCC3, BORCS5, ACOX1, MSL1, DNAJC8, RPS27, PALM2AKAP2, NCAPH2, PDCD7, DIS3, DHFR,
LIN52, LIN37, PLEKHN1, LIMS1, CIZ1, TIMM13, VARS2, PHF12, NPM1, ZNF382, EXOC1, TIMM29, HAUS8, HMGCR, NBAS, CWC25, CR1L, DDX6, CNOT1, E2F6, GTF2H2C, LCN10, TIMM9, FAM133B, VPS52,
ARID2, ZCRB1, ZNF217, ATG9A, ATP6V1H, ZNF835, USP7, TCF7L2, FOXL2, TAF1A, TRMT5, COG2, TXNL4B, TFB2M, PNN, MED24, FIS1, RNF20, CHLSN, TUBA1A, CENPP, WSCD2, FNBP4, TOR2A, BUD13,
NEMF, WRAP53, ST20, ZDHHC17, EPC2, PELO, SMPDL3B, ELOA3BP, DHX36, STIMATE-MUSTN1, VRK1, CADM4, MRPS11, OR2T5, TSEN2, ZNF506, MRPL15, ZFTRAF1, ZSCAN20, EXOSC7, MED25, ZNF638, KDM2A, WDR24, CSDE1,
CBLL1, CEP152, NASP, TREML2, NSL1, FBXO7, NBPF15, H2BC6, TNXB, ARPC3, TM7SF2, LGALS9B, PPME1, VIRMA, INTS8, YAE1, SCAF1, DHODH, GLE1, NSMCE2, PRORP, SYT1, CLSPN, BRD7, MKRN1,
PGPEP1, OGFR, COX17, TUBA3D, LRRC37B, TAF13, NFRKB, MKNK1, METAP2, NSRP1, YBX1, CFD, FBXW11, PARP10, HARS2, NOL7, ISCA2, ZNG1C, TMED8, DLG1, TMEM130, SPRING1, OGDH, DNAJA3, CCP110,
NUDC, CPOX, OR7A10, CEP97, THAP11, AATF, SMC6, NOL12, SKIC8, MRPL2, SPATA31G1, RILPL2, FRG2, HMCES, CXCL14, MRPL45, MAP2K7, SKP2, TSFM, CEBPB, EML2-AS1, PTMA, GPX4, RRP1, CAND1,
CEP68, COPS2, GRAMD1A, H2AC8, UNC45A, MRPL32, RNF5, ATRIP, ZNHIT3, USH1G, WDR33, MROH1, BRD8, CHGA, PEDS1-UBE2V1, PEX26, COG8, GET1, CTAGE9, RINT1, TADA2A, GPAT2, ANLN, PFDN5, H2AC4,
MED29, PBRM1, ATP5MC1, DHX9, EPOP, BIRC6, ZWINT, KCTD10, MNT, OR2M3, SETD1A, MRPL57, UBE2Z, CHTF8, CTU2, ITGB7, INTS15, CAP1, TNNT2, SMC5, COIL, POLRMT, IPO9, RARS2, TACC3,
MIX23, HMGA1, KCNC3, TRIM49C, DXO, PTRH1, EEFSEC, PARS2, FDX2, PLEKHG3, CBX1, ZFP1, RNASEH2A, ZNG1E, RNASEH2C, BARD1, SUPT4H1, CPNE7, PTCD1, BRAT1, GSDMA, SEM1, AARS2, MINDY2, H3-3B,
GPHRA, SPAG5, FOXD4L6, CRLS1, MRPS12, SLC25A10, SEPSECS, LURAP1L, MRE11, TMX2, CCDC32, ATP5F1B, PCDH1, ANAPC10, ADSS2, CEACAM6, ZNF480, KCNJ4, RAB18, ACHE, PRRC2C, KRT10, SEPTIN2, RTRAF, KRT18,
BCAS2, KCNK4, RPS19BP1, NDUFB4, EXOC2, OGA, PC, C8orf33, GFPT1, SRPRB, ELP2, SEC62, CCDC9, SRCAP, RBM33, WDR25, RPL41, DDX5, SLBP, ZNF789, CLDND1, SLC4A5, OLFML3

Screen: Cell-essential genes in SW1463
To identify gene hits at an FDR < 0.05, ORCS estimated FDRs for the CERES Avana dataset using customized gold-standard positive and negative sets of genes. The custom positive set included genes essential in at least 90% of cell lines in both the CERES Avana dataset (PMID:29083409) and the 10 lines included in Bertomeu et al. (PMID:29038160). The custom negative set included genes essential in zero cell lines from one of the two datasets and in <=10% of the other dataset.
Cells: SW1463 (Colonic Cancer Cell Line)
Setup: Timecourse, 21 Days
Phenotype: cell proliferation
